# TMEM183A

Organism: Homo sapiens
Source: CM4AI KOLF21J CRISPRi Gene Perturbation Atlas, Harmonizome

Up-regulated genes (216):
A3GALT2 ABCF1 ADGB ANKLE1 ANKRD63 APOBEC3H AQP10 ARHGAP6 ARL15 ASB4 ASB5 ASCL1 ASPA ATOH1 ATP2B2 AVPR1A B3GNT6 BLNK BTC C11orf16 C15orf62 C1QTNF1 C6orf136 C8orf48 CACNG3
CARD9 CCDC134 CD200R1 CD2AP CD300LF CDH11 CEBPE CELA3A CFAP184 CH25H CHADL CHRM4 CHRNA10 CHRND CIDEA CIMIP2C CIROP CLCNKB CLNK CLRN1 CNKSR3 CNTRL COL6A2 CPB2 CPLX4
CSDC2 CTAGE9 CTSS DEFB135 DENND5B DHX29 DHX37 DIO1 DMRTB1 DSPP EDN1 ERAP1 ERI1 ESPN FAM90A12 FITM1 FLI1 FRMPD1 FSCN2 GAD2 GALNT15 GALNT7 GARIN1A GBX2 GJB4
GOLGA8K GPR35 GSTA1 H4C15 HLX HPGDS HTR1B HYAL3 IARS2 IFNK IKBIP IL24 IQCF1 IRF5 ISL2 ITGA10 ITGA11 ITGBL1 KCNA5 KCNF1 KCNH4 KCNU1 KLHDC1 KLHL2 KLHL3
KRT10 KRT86 LIX1 LRRC56 LY6H LY96 LYVE1 MAGEB17 MCHR1 MEIS1 METTL21C MLC1 MLST8 MMP21 MPHOSPH9 MRGPRX2 MRLN MRPL14 MYO7B MYOG MYPN NCBP2L NIPAL4 NPC2 NPIPB8
NPPA NUDT9 OR2A5 OR4D10 OR5A1 OTOP3 P2RX3 P2RY2 PACC1 PASD1 PAX7 PCDHAC2 PDZRN4 PGD PIK3R5 PLA2G2C PLA2R1 PLCH2 PLPP4 PLVAP PNISR PNPLA1 POF1B PON1 PPP3R1
PRB1 PRODH2 PRSS57 PTGER2 RGS21 RIIAD1 RIMBP2 RLBP1 RNASE4 RNASE6 RNF148 RPH3A RSPH4A RTN4RL1 S100A5 S100G SAMD15 SANBR SARM1 SCNN1G SCRT2 SDSL SIRPB2 SIRPG SLC10A5
SLC17A1 SLC25A10 SLC2A2 SMIM5 SNPH SPIN3 SPINT3 SRGN ST3GAL4 ST6GALNAC1 STRIP1 TAS2R46 TAS2R5 TBC1D26 TBC1D28 TEKT2 TEKT5 TIMM10 TM4SF5 TMEM121 TMEM225B TNFSF4 TOR2A TPRX1 TRAPPC5
TRPV5 TSPAN1 TTC22 UBE2N UBQLNL USE1 VAV1 VIT WT1 XPR1 YIPF7 ZBED6 ZBTB16 ZBTB42 ZNF226 ZNF556
